Silodosin_SNU-1
Homo sapiens, Harmonizome dataset Tahoe Therapeutics Tahoe 100M Perturbation Atlas

Silodosin perturbation in SNU-1 cell line (Tahoe Therapeutics)

Set type: drug perturbation
Association: gene-drug perturbation associations by differential expression of gene following drug perturbation
Measurement: gene expression by RNA-seq

Increased expression (100):
ERO1A, GOLGA4, TXNIP, HSPA5, PABPC1, VMP1, HSPD1, PCBP2, LOC112694756, NUP58, HSP90AB1, CD47, PPP3CA, LDHA, RBM39, SMC3, FLNB, RHOA, PTBP2, CNOT6L, BNIP3, BIRC6, RBPJ, TMEM41B, EIF4B,
ELOVL5, NF1, ADAM10, RNF145, WDR43, SYNCRIP, COG5, ENOX1, COPA, PICALM, RTN4, IBTK, RNMT, RBM25, ZNF292, CACNB4, MATR3, HDLBP, RPLP0, LMAN1, TGFBR3, DSTN, TNFRSF10B, SMNDC1, NBAS,
USP3, HNRNPA1, POTEF, CALR, PPP1R9A, TFG, CSDE1, SCD, HNRNPR, RHBDD1, MTHFD2, ANK2, SRRM2, CHD1, PLEKHA4, UBA6, KDM3A, HSP90B1, GOLGA2, FXR1, UBR5, MLLT10, QKI, VIRMA, YWHAG,
TRA2A, RAB18, YME1L1, PRRC1, CYP51A1, NFIA, FNBP4, ECPAS, INPP4B, PNISR, SLMAP, PUM2, DHX15, EIF2AK2, SREK1, TNPO1, PYGB, ENO1, ZFC3H1, PNN, PPP2R2A, SBF2, ADAM9, UBE2D3, PHF21A

Decreased expression (100):
- GAPDH (glyceraldehyde-3-phosphate dehydrogenase)
- PDE4D (phosphodiesterase 4D)
- BMP10 (bone morphogenetic protein 10)
- PDE4B (phosphodiesterase 4B)
- RBMS3 (RNA binding motif single stranded interacting protein 3)
- TPT1 (tumor protein, translationally-controlled 1)
- TM4SF1 (transmembrane 4 L six family member 1)
- PRELID2 (PRELI domain containing 2)
- CCND1 (cyclin D1)
- ANXA1 (annexin A1)
- MKI67 (marker of proliferation Ki-67)
- CPED1 (cadherin like and PC-esterase domain containing 1)
- RPL31 (ribosomal protein L31)
- AHNAK (AHNAK nucleoprotein)
- PKM (pyruvate kinase M1/2)
- NFE2L2 (NFE2 like bZIP transcription factor 2)
- VCL (vinculin)
- ALDH1A2 (aldehyde dehydrogenase 1 family member A2)
- TEAD1 (TEA domain transcription factor 1)
- RPS8 (ribosomal protein S8)
- S100A4 (S100 calcium binding protein A4)
- MYOF (myoferlin)
- GNB1 (G protein subunit beta 1)
- RPL9 (ribosomal protein L9)
- GSE1 (Gse1 coiled-coil protein)
- MACROD2 (mono-ADP ribosylhydrolase 2)
- ARHGEF10 (Rho guanine nucleotide exchange factor 10)
- GALNT5 (polypeptide N-acetylgalactosaminyltransferase 5)
- SMC4 (structural maintenance of chromosomes 4)
- IFI16 (interferon gamma inducible protein 16)
- SDK1 (sidekick cell adhesion molecule 1)
- INTS6 (integrator complex subunit 6)
- GLI2 (GLI family zinc finger 2)
- GLI3 (GLI family zinc finger 3)
- BMP2K (BMP2 inducible kinase)
- SPATS2L (spermatogenesis associated serine rich 2 like)
- MYO5C (myosin VC)
- ACTG1 (actin gamma 1)
- SPTAN1 (spectrin alpha, non-erythrocytic 1)
- SLC38A2 (solute carrier family 38 member 2)
- RPL8 (ribosomal protein L8)
- EGFR (epidermal growth factor receptor)
- RPS13 (ribosomal protein S13)
- EEF1A1 (eukaryotic translation elongation factor 1 alpha 1)
- RPL34 (ribosomal protein L34)
- S100A10 (S100 calcium binding protein A10)
- DIAPH3 (diaphanous related formin 3)
- NUCKS1 (nuclear casein kinase and cyclin dependent kinase substrate 1)
- ANLN (anillin, actin binding protein)
- CREB5 (cAMP responsive element binding protein 5)
- FUS (FUS DNA/RNA binding protein)
- RPL38 (ribosomal protein L38)
- UBC (ubiquitin C)
- RFC3 (replication factor C subunit 3)
- VTI1A (vesicle transport through interaction with t-SNAREs 1A)
- FOXP1 (forkhead box P1)
- CYB5B (cytochrome b5 type B)
- ASPM (assembly factor for spindle microtubules)
- LOC102724023 (glutamine amidotransferase class 1 domain containing 3B)
- KIAA1958 (KIAA1958)
- H1-4 (H1.4 linker histone, cluster member)
- SCLT1 (sodium channel and clathrin linker 1)
- SPRY1 (sprouty RTK signaling antagonist 1)
- HJURP (Holliday junction recognition protein)
- RPLP1 (ribosomal protein lateral stalk subunit P1)
- ARL4C (ARF like GTPase 4C)
- ZNF608 (zinc finger protein 608)
- UNC13A (unc-13 homolog A)
- S100A11 (S100 calcium binding protein A11)
- ZSWIM6 (zinc finger SWIM-type containing 6)
- NAV2 (neuron navigator 2)
- SQSTM1 (sequestosome 1)
- RPL36 (ribosomal protein L36)
- RRM2 (ribonucleotide reductase regulatory subunit M2)
- HSPA8 (heat shock protein family A (Hsp70) member 8)
- IRF2BP2 (interferon regulatory factor 2 binding protein 2)
- ENTPD6 (ectonucleoside triphosphate diphosphohydrolase 6)
- AGAP1 (ArfGAP with GTPase domain, ankyrin repeat and PH domain 1)
- ZMYND8 (zinc finger MYND-type containing 8)
- TMSB4X (thymosin beta 4 X-linked)
- CRK (CRK proto-oncogene, adaptor protein)
- IRS1 (insulin receptor substrate 1)
- FER1L6 (fer-1 like family member 6)
- SERPINB6 (serpin family B member 6)
- AEBP2 (AE binding protein 2)
- RPL5 (ribosomal protein L5)
- CDK13 (cyclin dependent kinase 13)
- RPS10 (ribosomal protein S10)
- MAP1LC3B (microtubule associated protein 1 light chain 3 beta)
- PKP4 (plakophilin 4)
- FTL (ferritin light chain)
- RPLP2 (ribosomal protein lateral stalk subunit P2)
- CUX1 (cut like homeobox 1)
- SP100 (SP100 nuclear body protein)
- NCEH1 (neutral cholesterol ester hydrolase 1)
- SH3TC2 (SH3 domain and tetratricopeptide repeats 2)
- TOP2A (DNA topoisomerase II alpha)
- RPL35A (ribosomal protein L35a)
- TAOK1 (TAO kinase 1)
- GPATCH8 (G-patch domain containing 8)
